# Delamanid_NCI-H1573

Organism: Homo sapiens
Source: Harmonizome dataset Tahoe Therapeutics Tahoe 100M Perturbation Atlas
Set type: drug perturbation
Association: gene-drug perturbation associations by differential expression of gene following drug perturbation
Measurement: gene expression by RNA-seq

Delamanid perturbation in NCI-H1573 cell line (Tahoe Therapeutics)

Increased expression (100):
- FTH1 (ferritin heavy chain 1)
- MCL1 (MCL1 apoptosis regulator, BCL2 family member)
- LAMC2 (laminin subunit gamma 2)
- SRRM2 (serine/arginine repetitive matrix 2)
- SMAD3 (SMAD family member 3)
- CES1 (carboxylesterase 1)
- EEF2 (eukaryotic translation elongation factor 2)
- MKI67 (marker of proliferation Ki-67)
- PLEC (plectin)
- MYH9 (myosin heavy chain 9)
- GPRC5A (G protein-coupled receptor class C group 5 member A)
- EGR1 (early growth response 1)
- ANKRD12 (ankyrin repeat domain 12)
- GSK3B (glycogen synthase kinase 3 beta)
- DSCAM (DS cell adhesion molecule)
- CCNL1 (cyclin L1)
- RNF213 (ring finger protein 213)
- ACTG1 (actin gamma 1)
- SF3A1 (splicing factor 3a subunit 1)
- HOOK2 (hook microtubule tethering protein 2)
- CSNK1A1 (casein kinase 1 alpha 1)
- DDX17 (DEAD-box helicase 17)
- SLC16A3 (solute carrier family 16 member 3)
- HIVEP2 (HIVEP zinc finger 2)
- NR4A2 (nuclear receptor subfamily 4 group A member 2)
- SHANK2 (SH3 and multiple ankyrin repeat domains 2)
- SLCO4A1 (solute carrier organic anion transporter family member 4A1)
- EIF4B (eukaryotic translation initiation factor 4B)
- CEACAM6 (CEA cell adhesion molecule 6)
- RPL3 (ribosomal protein L3)
- FAM13A (family with sequence similarity 13 member A)
- PITPNC1 (phosphatidylinositol transfer protein cytoplasmic 1)
- SAMD4A (sterile alpha motif domain containing 4A)
- SLTM (SAFB like transcription modulator)
- CYP24A1 (cytochrome P450 family 24 subfamily A member 1)
- TBC1D22A (TBC1 domain family member 22A)
- AREG (amphiregulin)
- ANXA2 (annexin A2)
- NR4A1 (nuclear receptor subfamily 4 group A member 1)
- NFKB2 (nuclear factor kappa B subunit 2)
- NPC1 (NPC intracellular cholesterol transporter 1)
- ARGLU1 (arginine and glutamate rich 1)
- PPP1R15A (protein phosphatase 1 regulatory subunit 15A)
- DOCK5 (dedicator of cytokinesis 5)
- HSPA8 (heat shock protein family A (Hsp70) member 8)
- KCNMA1 (potassium calcium-activated channel subfamily M alpha 1)
- CEACAM5 (CEA cell adhesion molecule 5)
- CPE (carboxypeptidase E)
- GNPDA1 (glucosamine-6-phosphate deaminase 1)
- MSN (moesin)
- VEGFA (vascular endothelial growth factor A)
- SDC4 (syndecan 4)
- MT2A (metallothionein 2A)
- EPAS1 (endothelial PAS domain protein 1)
- LAMA4 (laminin subunit alpha 4)
- NFKBIA (NFKB inhibitor alpha)
- SMTN (smoothelin)
- CYTH1 (cytohesin 1)
- OSMR (oncostatin M receptor)
- YWHAZ (tyrosine 3-monooxygenase/tryptophan 5-monooxygenase activation protein zeta)
- KIAA1217 (KIAA1217)
- SLC6A6 (solute carrier family 6 member 6)
- SPAG9 (sperm associated antigen 9)
- RPL4 (ribosomal protein L4)
- BHLHE40 (basic helix-loop-helix family member e40)
- ABTB2 (ankyrin repeat and BTB domain containing 2)
- EPHA2 (EPH receptor A2)
- C1D (C1D nuclear receptor corepressor)
- UBA6 (ubiquitin like modifier activating enzyme 6)
- ADM (adrenomedullin)
- KRT18 (keratin 18)
- LAMB3 (laminin subunit beta 3)
- CEMIP (cell migration inducing hyaluronidase 1)
- KMT2D (lysine methyltransferase 2D)
- FZR1 (fizzy and cell division cycle 20 related 1)
- EIF4A2 (eukaryotic translation initiation factor 4A2)
- PCBP2 (poly(rC) binding protein 2)
- DDX39B (DExD-box helicase 39B)
- RAP1B (RAP1B, member of RAS oncogene family)
- EIF3D (eukaryotic translation initiation factor 3 subunit D)
- SREBF2 (sterol regulatory element binding transcription factor 2)
- QSOX1 (quiescin sulfhydryl oxidase 1)
- EIF4H (eukaryotic translation initiation factor 4H)
- TPM3 (tropomyosin 3)
- SEMA3C (semaphorin 3C)
- PLAU (plasminogen activator, urokinase)
- FBRS (fibrosin)
- KTN1 (kinectin 1)
- MAGEA4 (MAGE family member A4)
- OGT (O-linked N-acetylglucosamine (GlcNAc) transferase)
- NGLY1 (N-glycanase 1)
- ANKRD11 (ankyrin repeat domain 11)
- MAP4K4 (mitogen-activated protein kinase kinase kinase kinase 4)
- KRT8 (keratin 8)
- NFKB1 (nuclear factor kappa B subunit 1)
- HLA-B (major histocompatibility complex, class I, B)
- BAZ2A (bromodomain adjacent to zinc finger domain 2A)
- RPS17 (ribosomal protein S17)
- MKNK2 (MAPK interacting serine/threonine kinase 2)
- TNIP1 (TNFAIP3 interacting protein 1)

Decreased expression (100):
ERO1A, HSPA5, TXNRD1, GAPDH, HSP90B1, CANX, TPT1, H1-0, CAV1, HDLBP, ASPH, LRP1B, RPLP0, PHLDA1, RPLP1, ANKHD1, RPL34, PDIA3, ASH1L, PABPC1, RPS24, FTL, MXI1, AKR1C1, RICTOR,
RBPJ, RAB1A, HBP1, PATJ, RPS8, KDM3A, TNRC6B, GM2A, BRWD1, ARF1, MAML3, BIRC6, DNAJC3, KMT2A, CD55, PDIA6, COPB2, TPD52, LDHA, RAB10, LOC112694756, LMAN1, SEC31A, NAMPT, MYOF,
BBX, UGDH, RPS25, TLK1, NBEAL1, ELF2, HILPDA, ARL6IP1, ENO1, RIMS2, ARID4B, SPDYA, UVRAG, PTMA, AHNAK, LRP12, LRBA, ARID2, AGR2, RLF, EGLN3, CNOT2, MYL12A, ATP1B1, NF1,
PJA2, TKT, TAS2R14, TMTC2, BTG1, AP3B1, RPL31, HMGA1, IARS1, SRP54, BZW1, WASF2, PNRC1, GULP1, COXFA4L3, CEP350, RBM39, PUM2, ZNF292, NUMB, SRP72, ZMYM2, TTC3, SEC24A, LGALS12
